Organism: Homo sapiens
Source: Harmonizome dataset LINCS L1000 CMAP CRISPR Knockout Consensus Signatures
Set type: gene perturbation
Association: gene-gene associations by differential expression of gene A following perturbation of gene B
Measurement: gene expression by L1000 assay

Increased expression (250):
GAPDH, KRT14, KRT19, KRT17, ASS1, THBS2, HTRA1, DSP, ATF3, KRT5, SNAI2, AMIGO2, GCH1, TFPI2, F2RL1, TNFSF10, PEG10, FTH1, GADD45A, VCAM1, S100A7, HSPA1A, SCGB1D2, SLPI, CHAC1,
AKR1B10, GLS, INAVA, CCL20, ACTA2, KRT7, AEBP1, IER5, WT1, HSPA2, S100A9, ANXA4, CHST15, H2BC5, SCGB2A2, THBS1, POSTN, PDLIM1, IFI27, CLTB, S100A2, H1-2, RRAGD, DNMT3A, RFTN1,
KLK5, HSPA6, CTSD, GJA1, DKK1, DCN, TFRC, ALOX5, ITM2C, HSD17B2, GULP1, SGCE, KRT6A, LCN2, CASP10, LAMB3, BIRC3, SFN, JUP, GCNT3, H2AC6, XIC, UCHL1, GNAS, DNAJC12,
LAMC2, GABRP, STK10, NSG1, MYO1B, CTSK, MFAP5, COL3A1, HSPH1, CYP1B1, SDC1, UPP1, TACSTD2, ACP5, CSTA, BICC1, ELF4, S100A10, RGS16, CRYAB, DAPK1, TRIM29, CA2, EGFL6, VNN1,
QPRT, KMO, DEFB1, C21orf91, HDAC9, GPRC5A, PTHLH, HOXD1, PLAAT4, CXCL10, PERP, CRABP1, TM4SF4, TMEM140, SPATS2L, BTG3, KLK10, NUAK1, SAT1, ASPN, RELB, PLAAT3, IRF1, TRAPPC6A, SLC2A6,
DEPP1, COCH, PKP2, GRB7, THY1, CP, CDKN1A, SPINK1, CNOT4, MICB, KLF2, RRAD, ETNK1, FABP5, ZBED2, INHBB, CTSA, AQP3, TM4SF1, KRT16, PLAU, HMOX1, CEBPD, NID2, CMAHP,
MMP7, DDIT3, CCN3, SSPN, TUFT1, BAMBI, DIPK1A, RIPK2, TUBB2A, PTK2B, EIF3H, ANXA2P2, SERPINB2, ELF3, VTCN1, WASF1, PIK3CA, CST6, FKBP11, SLC26A3, FGB, COL5A2, SARS1, GRN, KLK7,
PELI1, JAG1, POU2AF1, EIF3F, ADM, MARCKS, PSMB10, MAGEA3, NXN, TSPAN7, MBNL2, AMDHD2, SMPDL3A, KLF6, SST, NT5E, ARPP19, COL6A2, EPCAM, PLK2, FAU, ATP6V0D1, ARL14, DNAJB1, PPA1,
UCHL3, ANXA11, LAD1, FRZB, SCGB2A1, ATP6V1C1, NVL, KRT6B, EPYC, PRSS3, MXRA5, LDHA, RIPOR2, CLDN10, GALNT14, PPIF, CEACAM7, LGALS4, OSBPL9, IFIT3, INHBA, OPTN, H2BC12, JCHAIN, GPNMB,
DDX21, ATF4, NR0B1, SUGCT, ISYNA1, ARNT2, REEP5, EZR, CNBP, SYNPO, ECM2, TNS3, RNF125, KLHL24, VIM, TNIP1, RP2, SERPINA5, RGS3, GPI, AREG, CD79B, MT1F, KRTAP1-1, AKR1B1

Decreased expression (250):
USP7 KIF20A MAP7 RPS4Y1 NTS ENO2 DACH1 PCP4 ZBTB38 KDM5D CLU TM9SF3 PHACTR2 FCER1A SLC26A2 LYZ SORBS1 TMEM158 TXNIP EXPH5 KIF5B NUCKS1 WNT5A CEBPA ABHD2
HNRNPA3 DIXDC1 TFF3 SRSF1 SPOCK1 GPSM2 CST3 RNASE2 FOXF1 PRUNE2 PLPP3 MAP3K5 DES EPHB2 CIT RNASE6 TFF1 GLUL SPRY2 PACSIN3 CDS1 HMG20B TNC TAL1 NEFH
PTPRN2 PBX1 PRDX2 GRIA2 TRPS1 NME4 SDC2 LAPTM5 MGP BEX1 LMO3 HELLS EPN2 TGFBR2 NSMCE4A NETO2 PCYOX1 CHI3L1 BCL2 SLC39A6 PPBP HYOU1 GPM6A HMGB3 APLP2
FASN CES1 TBX3 HIP1 SUB1 DDHD2 NEBL LTBP1 MBD1 CDC42EP4 TYROBP SIRT3 BNIP3 SRGN PGC NOTCH2 REEP1 UBE2S RAPSN IMPA2 DLGAP5 ARHGEF10 PRKDC P4HB SCARA3
HGSNAT ICMT NRGN SUCLG2 RNASEH2A TOB1 NFIB TMT1A SEMA4D IL7R CYP2B6 CCSER2 MTMR11 PTCH1 NCAPD3 LUC7L3 SIAH2 CHD9 TIA1 BIRC5 TNKS CBR3 ITGA7 KANK2 ATP8A1
MYO5C ZBTB20 CEACAM5 SLIT2 AGPAT5 ELP1 CA9 CAVIN2 NAGA SFRP1 ALCAM SMTN CCNB2 NAE1 AMD1 RHOBTB3 OXCT1 LRIG1 SLC25A37 TSPAN5 AKAP7 HAUS4 FAM107A FHL1 PRKCB
OLFM1 ALDOC ITGB3 ZBTB18 KIF1B ASCL1 GSTA4 PER3 KANK1 ITGA2B SPCS3 MSLN TIMELESS CCDC47 LMAN1 GPD1L MED13 TAF15 OIP5 ELOVL6 SERPINB6 ETV1 CCNA2 DCXR TNS1
RHOB EIF1AY F3 AKR7A2 CDC25B SLC25A11 SCD DPM3 THYN1 CDK19 CEP55 CGA ACSL1 GET1 PRKAR1A DCAF10 NEK2 TMSB15A TG TMEM109 GALNT11 PIGN SCAMP1 PKIA TUBGCP4
BCLAF1 CD2 GYS1 EIF4G1 NUP85 UBXN7 GSTT2 FCER1G KIF15 APMAP COPS7A RNF41 BEX3 CRLF1 TMEM106C ADAM28 CEP350 PAK1 PBK TBL1X PLA2G2A NCAPH ERLIN2 ZMYND11 ZNF274
PF4 CTSB LMNB2 ACTC1 GNAQ JADE1 TCF4 CPS1 MAN2A1 LANCL1 VWA1 NFATC3 ANP32E PSRC1 INSIG1 SACS CENPF LGALS1 KCNK3 ESR1 CHRDL1 RUFY3 GLIPR1 NNT AHI1

Gene list: STATH
statherin.  (NCBI Entrez Gene Database, 6779)
Link: https://ncbi.nlm.nih.gov/gene/6779
